# Amikacin-20 mg/kg in Saline-Rat-Kidney-1d

Organism: Rattus norvegicus
Source: Enrichr library DrugMatrix
Set type: genes differentially expressed in rat or human cells and tissues after a compound
Resource: https://ntp.niehs.nih.gov/drugmatrix/

Up-regulated or higher (300):
Hsd11b2, Slc25a10, Sppl2a, Bmpr2, Rfk, Clcn1, Ehd4, Tbc1d10a, Rps15, Pgk1, Cmc1, Btg2, Ibsp, Ptcd3, Vdr, Dmgdh, Pdia4, Gadd45a, Pts, Rack1, Plau, Eef2, Psmd11, Stk10, Add3,
Vps25, Sptbn1, HIST1H4B, Stat3, Ren, Egf, Ddx6, Bola3, Klc1, Hnrnpm, Igfbp5, Ints14, Echs1, Slc3a1, Nsmaf, Upb1, Sparc, Mrps33, Fmo3, Prp2, Dnajc15, Gfm1, Dio1, Sdhd, Ndrg1,
Pyroxd2, P4hb, Pdpk1, Rps6, Gpat4, Retsat, Raly, Prlr, Haao, Slc25a52, Prc1, Fh, Sephs2, Comt, Adam10, Galnt2, Cops4, Rnaset2, Calm2, Creld2, Tgoln2, Gal, Msmo1, Unc50, Acsl4,
Acy1, Copz1, Maf, Atp5mc2, Cxxc5, Ezr, Clta, Atp5po, Ahdc1, Mvd, Atp6v1a, Nlgn2, Glcci1, Defb1, Gpr21, Spcs3, Eif4g2, Rps8, LOC103690178, Cryab, Dusp7, Plcg1, Ptprj, Ivns1abp, Znrf1,
Fbxo7, Strip1, Irf2bpl, Rheb, Hao2, Mpst, Cyb5b, Dhrs11, Mcrip2, Rab11a, Immt, Stmn1, Ip6k1, Myo9b, Spp1, Fkbp1a, Uqcrh, Glb1, Umod, Psmd2, Cox5a, Cycs, Mif, Rbm10, Pdia3,
Dcxr, Micos10, Snw1, Samm50, Ankrd13c, Wdr13, Kiaa1191, Faap24, Abi1, Csrp1, Abcb10, Lrp2, Gp5, Arhgef18, Urod, Msl2, Snx3, Cbx6, Nt5e, Ranbp1, Irak2, Ndufv2, Atp5mc1, Abcc4, Med20,
Fem1b, Rpl39, Atg12, Btbd2, Stt3b, Plpp3, Espn, Tfrc, Slc39a8, Snn, Rpl10, Pebp1, Ephx2, Bckdhb, Tst, Lrpprc, Cyp4f6, Fhl1, Fahd2a, Fads1, Dis3l, Slc25a30, Ldha, Tbc1d14, Wnk1,
Shmt2, Zfp36l1, Calm3, Nrep, Med25, Bmal1, Dstn, Inmt, Prelid1, Dgkg, Glmp, Ybx1, Spp2, Dpp4, Wbp1l, Psat1, Acp2, Vrk3, Slc25a4, Sod1, Polr2f, P4ha1, G6pc1, Bach1, Uso1,
Tmem14c, Sdhb, Rab11fip5, Klk1b3, Churc1, Klc4, Kank1, Wsb2, Tprg1l, Arf5, Rb1, Rpsa, Fmc1, Ehd1, Cdh1, Slc25a3, Furin, Actr10, Stmp1, Etnk1, Cdc42, Ces1e, Slc27a2, Stard7, Ppa1,
Pgam1, Sostdc1, Nedd8, Ncoa1, Flna, Vdac2, Acaa2, Eci3, Zeb1, Clpx, Prodh2, Gclc, RGD1565157, Tfam, Pllp, Crocc, Mxd4, Bri3, Actl6a, Rpl6, Nnt, Idi1, Pttg1ip, Ciao2b, Pnp,
Fzd5, Tmem256, Srsf5, Pnrc1, Pcca, Cd63, Igsf11, Map3k12, H1f0, Acads, Arap1, Tmlhe, Txnip, Cox7b, Slc22a1, Nfe2l2, Tbce, Glod5, Tnfsf12, Pah, Slc38a2, Nherf1, Ces1c, Nup214, Hspe1,
Anpep, Tpcn1, Trim35, Sumo3, Hnmt, Dst, Cotl1, Fbp1, Tmed2, Avpr2, Ptpn6, Cnppd1, Tmpo, Esd, Hbs1l, Tubb4b, Vapb, Ndufb8, Slco1a8, Smpd1, Casr, Pmm2, Cx3cl1, Psmb7, Gpx3

Down-regulated or lower (300):
Cnn3, Tsen34, Rps5, Mmp2, Pnpla2, Cd74, Pgrmc1, Mrpl17, Agxt2, Rhot1, UGT1A6, Fabp4, Coa5, Dynll2, Baat, Jtb, Gstp1, Ankrd37, Larp4b, C1qbp, Mgst1, Osgin1, Popdc2, Tmem126a, C18h18orf32,
Son, Emc3, Cndp1, Hibadh, Mdh2, Nit1, Pcbp1, Crat, Minpp1, Rnf128, Dcn, Tns1, Eef1b2, Gadd45gip1, Palm2akap2, Gbe1, Ndufs7, Hmgn1, Rpl29, Atp1b1, Cidea, Abhd14b, Mrfap1, Pxmp4, Atp6v1h,
Grhpr, Ndufb10, Slc7a12, Scnm1, Nme2, Rmnd5a, Apoe, Rab5if, Cdc50a, Tmem252, Lgals8, Msrb1, Epcam, Acsm2, Nfib, Psenen, Mrps14, Pfdn1, Hspa8, Nap1l4, Cipc, Fbxw11, Plaat3, Mesd, Rnf5,
Glyatl2, Rarres2, Itm2c, Fxyd2, Ppp2ca, Atp5f1a, Clp1, Slc25a33, Ndufa3, Anxa5, Anapc11, Sult1c2a, Trappc1, Akr7a3, Pcsk7, LOC302085, Galm, Cisd1, Pccb, Nr0b2, Acta2, Gc, Hnrnpa1, Lamp1, Decr1,
Nr1h3, Rida, Rnasek, Ccl6, Psmb4, Mtarc2, Ndufs2, Scn4a, Tmem176a, Calb1, Mrps5, Echdc1, Anp32a, Ammecr1l, Bnip3l, Cul3, Ivd, Ppcs, Fam20c, Ddc, Trappc2l, Cuta, Slc25a45, Cyp2e1, Sf3b2,
Cpt1a, Arl8b, Hdac6, Fundc1, Zfp354a, Mrps35, Lamp2, Tcp1, LOC685548, Fbxo22, Coq3, Cdip1, Snx5, Slc6a18, Rpl23, Anxa1, Atp6v0b, Btf3, Rps20, Grpel1, Lhpp, Sar1b, Mtch2, Gpm6a, Lactb2,
Serf2, Guk1, Fbln5, Calml4, Cbs, Tmbim6, Naxe, Ctsf, RGD1561181, Ndufb11, Ca3, Eps8, Psmd13, Dgat2, Zfand6, Luc7l2, G3bp2, Pbld1, Unc5a, Sert1, Nat8f3, Cltrn, Cd302, Mrpl9, Rad23b,
Rps3a, Perp, Rps17, Rab5a, Ntmt1, Plpp2, Kdelr1, Idh3g, Ube2z, Lypla1, Cyb5a, Rin2, Nipsnap1, Atp5mf, Aldh6a1, Ldhd, Pgcka1, Rps10, Sat2, Psme1, Rpl35a, Slc6a8, Plbd2, Emc2, Gdi2,
Mrps12, Rpl32, Cryz, Mat2b, Cox7a2l, Pole4, Ak3, Rpl12, Eif2s2, Rnf10, Bdh2, Fuca1, Krt7, Vps51, St3gal6, Ggh, Ppp2cb, Col4a1, Rhoa, Tmed9, Mrps18b, Dpp7, Fbxo9, Hadhb, Psma4,
Mgp, Atp5f1d, Wdfy1, Gnpnat1, Ucp1, Kcna2, Rraga, Slc7a7, Srrm2, Hmgb1, S100a16, Mrpl16, Sub1, Ugdh, Klf9, Atp6v1c1, Selenop, Atp5f1c, Mbd3, Ctsl, Dnaja2, Cnot8, Eif3g, Araf, Crb3,
Lrpap1, Anp32e, Kgd4, Tceal9, Mrpl15, Dlc1, Tm9sf2, Acadl, Sorbs1, Tacr1, Vim, Ethe1, Tsc22d1, Fasn, Lyz2, Ciao2a, Taldo1, Phb2, Kmt2b, Enpep, Mpp1, Tmem222, Cxcl12, Pabir1, Gatm,
Slc22a12, Dao, Wbp2, Cox19, Thnsl2, Acadvl, Vps29, RT1-Da, Ttc1, Hcfc1r1, Pfdn5, Mrpl30, Acadm, Acat1, Ctdsp1, Iah1, Pck1, Trap1, Pecr, Stx7, Ldhb, Lamtor2, Cdo1, Tff3, Sypl1
